Organism: Homo sapiens
Source: Enrichr library RummaGEO DrugPerturbations 2025
Set type: genes differentially expressed after treatment with a drug or compound
Resource: https://rummageo.com/

Up-regulated or higher (32):
ABLIM3 AREG BLTP1 BNC2 CREBRF CRYBG1 FBXO32 FKBP5 FOXN2 HMGB2 IL6ST IPCEF1 JPH1 LUC7L OGA PARP4 PARP8 PDGFD PHF3 PIK3IP1 SEPSECS SESN1 SF3B1 SMCHD1 SRSF11
SSH2 TBC1D15 TSC22D3 TUBE1 TXNIP ZC3H6 ZCCHC12

Down-regulated or lower (1364):
ABCA2, ABCC3, ABCC4, ABCF1, ABHD15, ABHD17A, ABHD17C, ABHD2, ABI3, ABTB3, ACADVL, ACAP1, ACO1, ACOD1, ACOT9, ACP5, ACSL5, ACSM3, ACSS2, ACTG1, ACTN1, ACTN4, ACVR1, ADAM19, ADAM8,
ADAMTS10, ADAMTS14, ADAMTS7, ADAP1, ADARB1, ADGRE2, ADGRE3, ADGRE5, ADGRG3, ADGRG5, ADGRL1, ADORA2A, ADTRP, AEBP1, AFDN, AGAP2, AGER, AGPAT3, AGRN, AHNAK, AHRR, AIFM2, AK8, AKAP12, AKAP5,
AKR1B1, AKT1, ALAS1, ALDH1A2, ALYREF, AMPD2, ANAPC15, ANKRD13D, ANKRD52, ANO3, ANPEP, ANXA11, ANXA6, AP1S1, AP3D1, AP5B1, APOBEC3D, APOBEC3F, APOBEC3G, APOBR, APOL1, AQP3, ARAP1, ARAP3, ARF3,
ARF6, ARHGAP10, ARHGAP23, ARHGAP25, ARHGAP26, ARHGAP27, ARHGAP30, ARHGAP33, ARHGAP4, ARHGAP45, ARHGDIA, ARHGEF2, ARID3A, ARID5A, ARL4C, ARL6IP5, ARL8A, ARNT2, ARPC1B, ARPC2, ARRDC4, ARSA, ASAP1, ASB2, ASPHD2,
ATF7, ATN1, ATOSB, ATP11A, ATP13A3, ATP1B1, ATP2A3, ATP2B4, ATP6V0A1, ATP6V0D1, ATP8B2, ATP8B4, ATP9A, ATXN1, ATXN7L3, AURKAIP1, B3GALT6, B3GNT7, B4GALNT3, B4GALT2, B9D2, BAG6, BANF1, BANK1, BAX,
BAZ2A, BCAP31, BCL11A, BCL2L1, BCL3, BCL6, BCL7C, BCL9L, BCOR, BCR, BHLHE40, BHLHE41, BID, BIN3, BLNK, BMP1, BOLA2B, BRD3OS, BRPF3, BSG, BST2, BTG2, BTK, C10orf95, C16orf54,
C17orf107, C1orf122, C1orf216, C1QTNF1, C4B, CABLES1, CACNA1H, CACNA2D4, CACNG8, CALM3, CAP1, CAPN1, CAPN15, CARD11, CARD19, CARNS1, CASZ1, CC2D1B, CCDC120, CCDC134, CCDC136, CCDC167, CCDC50, CCDC69, CCDC71L,
CCDC85B, CCDC88B, CCDC9, CCL19, CCL2, CCL22, CCL23, CCL24, CCL3, CCL3L1, CCL5, CCL7, CCM2, CCNI, CCR1, CCR5, CCS, CCT5, CD151, CD180, CD19, CD209, CD22, CD226, CD244,
CD276, CD37, CD48, CD52, CD63, CD79B, CD82, CD86, CD93, CDC37, CDCP1, CDK14, CDK2, CDK2AP2, CDK4, CDK6, CDK9, CDKN2B, CDPF1, CEMIP, CENPO, CEP170, CEP170B, CERS4, CERS6,
CHD3, CHD4, CHEK2, CHML, CHMP1A, CHMP2A, CHST2, CIC, CISH, CKAP4, CKLF, CLCF1, CLCN6, CLEC12A, CLEC17A, CLEC5A, CLIC1, CLIC3, CLIP2, CLN3, CLSTN1, CLSTN3, CLTB, CMIP, CNN2,
CNRIP1, COL19A1, COL5A3, COMMD4, COPE, COPRS, CORO1A, CORO1B, CORO1C, COTL1, COX6A1, COX8A, CPNE5, CRACD, CREB5, CRLF2, CSF1, CSF2, CSF2RB, CSK, CSNK1E, CSNK1G2, CSRNP1, CSTB, CTDSP1,
CTSB, CTSH, CTSL, CTSW, CTSZ, CUEDC1, CUEDC2, CXCL1, CXCL6, CXCL8, CXCR3, CXXC1, CXXC5, CYB561, CYBA, CYGB, CYP1B1, CYP27B1, CYP51A1, CYP7B1, CYSTM1, CYTH4, DAD1, DAGLA, DAND5,
DAPK3, DAXX, DCAF15, DCAF6, DCHS1, DCTD, DCTN1, DCUN1D3, DDA1, DDAH2, DDR1, DDX18, DDX39A, DENND4B, DENND5B, DGCR8, DGKZ, DHCR24, DHCR7, DHRS1, DHX34, DIAPH1, DLGAP4, DNAJA1, DNAJB5,
DNAJC17, DNM2, DNMT1, DNMT3A, DNPH1, DOCK2, DOK1, DOK2, DOK3, DOT1L, DPCD, DPEP3, DPM2, DPP3, DPP9, DRAP1, DTX1, DUOX2, DUS3L, DUSP6, DVL1, DYNC2I2, DYNLRB1, E2F3, EBF1,
EBNA1BP2, ECE1, EDEM1, EDF1, EFHD2, EGLN2, EGR2, EGR3, EHBP1L1, EHD1, EHD4, EHF, EIF4G1, EIF5AL1, ELL3, EME2, EMILIN1, EML3, EML4, EMP1, ENG, ENO1, ENPP2, ENPP3, ENTPD1,
ENTPD7, EPAS1, EPHA1, EPHB6, ERC1, EREG, ERVFRD-1, ESPL1, ESRRA, ESYT1, ETF1, ETV3L, ETV6, EVC, EXOC7, EXOSC4, EYA3, FABP5, FAM110A, FAM124A, FAM131A, FAM131B, FAM168A, FAM50A, FAM89B,
FANCA, FASLG, FASN, FASTK, FBRS, FBXL15, FBXL19, FBXL6, FBXO2, FBXO41, FBXO46, FBXW5, FCER2, FCGR3B, FCRL1, FCRLB, FDPS, FERMT3, FFAR2, FHAD1, FHOD1, FKBP1A, FKBP2, FKBP8, FLNA,
FLOT2, FLT3LG, FMNL1, FMNL3, FNBP1, FOSL1, FOXP4, FPGS, FPR3, FSD1L, FURIN, FUT7, GALNT6, GAS2L1, GATA2, GATAD2A, GBA1, GBA2, GCSAM, GCSAML, GFOD2, GFUS, GGA1, GGT1, GGT7,
GIPR, GLIPR2, GLIS3, GLMP, GLTP, GMEB1, GMIP, GMPPB, GNA12, GNAI2, GNAS, GNB1, GNB2, GNG8, GOLGA8H, GOLGA8J, GPAA1, GPR161, GPR174, GPR37L1, GPR55, GPR68, GPR84, GPSM1, GPSM3,
GRAMD1B, GRAP2, GRIPAP1, GRK2, GRK4, GRK6, GSE1, GSTO1, GTF2F1, GTF2I, GTPBP2, GUCD1, GZMA, GZMM, HACL2, HASPIN, HAVCR2, HBEGF, HCAR3, HCFC1, HCN3, HCST, HDAC1, HDAC7, HDAC9,
HDDC3, HDGF, HECA, HEG1, HELZ2, HES4, HIC1, HID1, HIP1, HIVEP1, HIVEP3, HLA-DOB, HMG20B, HMGA1, HNRNPM, HNRNPUL1, HOOK2, HOOK3, HPS1, HPSE, HRAS, HS3ST3B1, HSD11B1, HSD3B7, HSH2D,
HSPB1, HTR2B, HTR7, ICAM1, ICAM3, ID2, ID3, IER2, IER5, IFI27L2, IFITM1, IGFBP7, IGFLR1, IGSF3, IGSF8, IKBKE, IKZF4, IL12RB1, IL13, IL17F, IL18BP, IL1A, IL1B, IL1RN, IL21R,
IL2RB, IL2RG, IL32, IL36G, IL3RA, IL4I1, IL4R, IL6R, ILF3, ILK, INF2, INHBA, INPPL1, INSRR, INSYN2B, IPO4, IQSEC1, IRF2BP2, IRF5, IRF7, IRGQ, ISG15, ITGA5, ITGAL, ITGAM,
ITGAX, ITGB3, ITGB7, ITM2C, ITPK1, ITPR3, ITPRIP, JAK3, JUND, KATNIP, KCNN4, KCTD10, KCTD11, KDM2A, KDM2B, KDM3B, KDM6B, KDM8, KEAP1, KHSRP, KIAA1671, KIF19, KIF1C, KIF3B, KIFC3,
KIT, KLF16, KLHDC7B, KLHL17, KMO, KMT2B, KMT2D, KMT2E, KPNB1, KRABD3, KREMEN1, KRI1, KSR1, KY, L1CAM, LAD1, LASP1, LCK, LCP2, LDLR, LENG8, LFNG, LGALS1, LGALS9, LGALS9C,
LIF, LILRA2, LILRA3, LILRA6, LIMCH1, LIMD2, LIMK1, LLGL1, LMNA, LMNB2, LOC102724971, LONP1, LPAR1, LPP, LPXN, LRP10, LRP12, LRRC18, LRRC27, LRRC32, LRRC8A, LSP1, LTB, LTBP3, LY6E,
LYPLA2, LYST, LZTR1, LZTS1, LZTS2, M6PR, MACF1, MAD2L2, MAF1, MAFF, MAFG, MAMLD1, MAN2B1, MAP1S, MAP2K3, MAP2K7, MAP3K11, MAP3K14, MAP3K20, MAP4, MAP4K2, MAP7D1, MAPKAPK3, MAPRE3, MARCHF9,
MAST3, MAST4, MATK, MAVS, MAZ, MB21D2, MBOAT7, MCRIP2, MEA1, MECP2, MED12, MED15, MED22, MED25, MEF2D, MEI1, METAP1, METTL1, MFSD12, MGRN1, MICAL2, MICAL3, MICALL1, MICOS13, MIDN,
MITF, MKNK2, MLF2, MLLT1, MLLT6, MMP14, MMP24OS, MMP7, MMP9, MOB3A, MOB3B, MOB3C, MOGAT3, MOGS, MOV10, MPDU1, MPST, MRAS, MRC2, MREG, MRPL12, MRPL23, MRPS34, MRPS6, MS4A1,
MSANTD3, MSL1, MSN, MTA1, MTA2, MTHFD1L, MUS81, MVB12A, MVD, MVP, MXRA7, MYD88, MYDGF, MYH9, MYL12A, MYL5, MYL6, MYO18A, MYO1E, MYO1F, MYO9B, MYOF, MYT1, MZB1, MZF1,
NAB2, NABP1, NABP2, NACC1, NAPSA, NAT8, NBEAL2, NCAM1, NCDN, NCF2, NCF4, NCOA5, NCR1, NCS1, NDE1, NDP, NDST1, NDUFA13, NDUFA8, NDUFB7, NEDD8, NEDD9, NEFH, NEK6, NELFE,
NFAT5, NFKB1, NFKB2, NFKBIB, NFKBID, NFKBIE, NFKBIL1, NIBAN2, NIBAN3, NIPAL4, NKG7, NKIRAS2, NLRC3, NLRC5, NME2, NOD2, NOL4L, NOP10, NOTCH1, NPTX1, NQO1, NR2F6, NR3C1, NR4A1, NR4A3,
NRIP3, NRM, NRP1, NRXN2, NSMF, NT5C, NT5C3B, NTRK1, NUMB, NUP62, NUTF2, OASL, OGDH, OGFR, OGG1, OLR1, OR2A42, ORAI2, ORMDL2, OSCAR, OTUD5, OTULIN, P2RX1, P2RY8, PABPN1,
PAF1, PAFAH1B3, PAG1, PAK4, PALM2AKAP2, PANK4, PAOX, PAPLN, PARP10, PAX5, PAXIP1, PBX2, PCBP1, PCBP4, PCED1B, PCYT1A, PDE4A, PDE4DIP, PDGFA, PDGFB, PDGFRB, PDLIM7, PDPN, PDXK, PEA15,
PEF1, PELI3, PELO, PER2, PFN1, PGAM4, PGAP6, PGM1, PHC1, PHETA2, PHF19, PHF23, PHGDH, PHLDA1, PHLDB1, PHPT1, PIEZO1, PIM3, PITPNA, PITPNM1, PKIG, PKM, PKN1, PKN3, PLA2G4C,
PLAAT4, PLAC8, PLAUR, PLCB2, PLCG2, PLEC, PLEKHA7, PLEKHG1, PLEKHG2, PLEKHJ1, PLEKHN1, PLEKHO1, PLEKHO2, PLIN3, PLOD3, PLP2, PLSCR3, PLXNA3, PLXNB1, PLXNB2, PMF1-BGLAP, PNKP, PNMA1, PNPLA1, PNPLA6,
POLD1, POLR2L, POTEF, POU2AF1, POU2F2, PPARD, PPIF, PPM1M, PPP1CA, PPP1R10, PPP1R14B, PPP1R16A, PPP1R16B, PPP1R18, PPP1R35, PPP1R37, PPP1R9B, PPP4C, PPP6R1, PPY, PRB4, PRDM8, PRDX1, PRDX5, PRELID1,
PRG2, PRKAR1B, PRKCD, PRKX, PRMT1, PRMT2IP, PROB1, PROSER3, PRR12, PRR14, PRR16, PRR33, PRR5L, PRRC2A, PRXL2B, PSD3, PSD4, PSMA6, PSMA7, PSMB5, PSMB6, PSMB7, PSMC1, PSMC3, PSMC4,
PSMD8, PSTPIP1, PTGER3, PTOV1, PTPN11, PTPN12, PTPN6, PTPN7, PTPRA, PTPRCAP, PTPRE, PUF60, PXDC1, PXDN, QSOX1, RAB11FIP1, RAB11FIP5, RAB1B, RAB24, RAB34, RAB37, RAB43, RAB7A, RAB7B, RABAC1,
RABEP2, RABGEF1, RABL3, RAC2, RAD23A, RAI1, RALB, RALGDS, RAPGEF1, RAPGEF5, RAPH1, RARA, RARG, RASAL2, RASAL3, RASGEF1B, RASGRP3, RASGRP4, RASSF3, RAVER1, RBM15, RBM23, RBM42, RBM8A, RCAN1,
REC8, REL, RELB, RELT, REPIN1, RFLNB, RFX2, RGCC, RGL2, RGS14, RGS16, RGS19, RGS3, RHBDD2, RHOC, RHOF, RHOT2, RHOU, RIMS3, RIPOR1, RIPOR3, RITA1, RNASE12, RNASEH1, RNASEH2A,
RNF19B, RNF31, RNF40, RNF43, ROMO1, RORC, RPL8, RPS19, RPS6KA1, RPTOR, RRBP1, RRP1B, RTEL1, RTN2, RUBCNL, RUNX1, RUSC2, RXRA, S100A11, S100A9, S1PR1, S1PR2, S1PR5, SAMD1, SAMD10,
SAMD3, SARS2, SASH3, SBF1, SBNO2, SCAF1, SCAMP4, SCARF1, SCD, SCRN2, SDC2, SDF4, SEC61B, SELENOH, SEMA4C, SEMA7A, SEPTIN1, SEPTIN6, SEPTIN9, SERF2, SERPINB2, SETBP1, SETD1B, SGK1, SH2B2,
SH2D2A, SH2D3C, SH3BGRL3, SH3BP1, SH3D19, SH3GL1, SH3KBP1, SH3PXD2A, SHC1, SHFL, SHKBP1, SIGLEC9, SIPA1, SLC11A1, SLC12A6, SLC17A9, SLC19A1, SLC1A4, SLC25A22, SLC25A37, SLC25A6, SLC27A1, SLC27A3, SLC28A3, SLC29A1,
SLC2A1, SLC35A4, SLC35B2, SLC38A5, SLC39A1, SLC39A13, SLC39A7, SLC44A2, SLC45A3, SLC49A3, SLC4A2, SLC5A3, SLC61A1, SLC6A16, SLC75A1, SLC7A11, SLC7A8, SLC8A1, SLC9A1, SLC9A7, SLCO1B1, SLFN12L, SLFN13, SMARCA4, SMARCB1,
SMIM29, SMOX, SNAPC2, SNX20, SNX8, SOCS2, SOCS3, SORBS3, SOWAHC, SOWAHD, SOX5, SPATA13, SPATA2L, SPDYE21, SPHK1, SPIB, SPINT1, SPNS1, SPOCK2, SPRED1, SPRED2, SPSB1, SRC, SRCAP, SREBF1,
SREBF2, SRF, SRRT, SRSF9, SRXN1, SSBP3, SSBP4, SSH1, SSNA1, ST20-MTHFS, ST3GAL2, ST3GAL4, ST3GAL5, ST6GALNAC4, STARD10, STARD8, STAT3, STAT6, STEAP1B, STIP1, STK25, STK40, STX1A, STX3, STX4,
STX6, SUMO2, SUN2, SUPT4H1, SURF4, SYNGR1, SYNGR2, SYNGR3, SYNPO, SYT17, SYTL1, TAC4, TADA3, TAGLN2, TANK, TAPBP, TBC1D10A, TBC1D10B, TBC1D10C, TBC1D13, TBC1D2, TBC1D3B, TBKBP1, TBL1X, TBL1XR1,
TCF7L1, TCIRG1, TCL1A, TESC, TFE3, TFPI2, TGFA, TGM2, THBD, THOC6, TIAM1, TICAM1, TIGIT, TIMP1, TKTL1, TLE2, TLE5, TLN1, TLNRD1, TM4SF19, TM9SF1, TMBIM1, TMC6, TMC8, TMED1,
TMED9, TMEM185B, TMEM234, TMEM259, TMEM26, TMEM273, TMPRSS6, TMSB4X, TMUB1, TMUB2, TNFRSF12A, TNFRSF14, TNFRSF18, TNFRSF4, TNFRSF8, TNFRSF9, TNFSF11, TNFSF12, TNFSF14, TNFSF15, TNIP3, TNK2, TNS3, TOMM40L, TOR4A,
TP53I11, TPCN2, TPGS1, TPI1, TPM3, TPM4, TPMT, TPSB2, TRAF1, TRAF4, TRAPPC14, TREM1, TRIB1, TRIB2, TRIM21, TRIM28, TRIM49D2, TRIM8, TRIOBP, TRIP10, TRIP6, TRIR, TRPA1, TRPS1, TRPV2,
TSC22D4, TSPAN13, TSPAN17, TSPYL5, TSR3, TTC39C, TTYH3, TUBA1B, TUBB, TUBB4B, TUBB6, TULP4, TVP23A, TWF2, TXLNA, TXNDC5, TXNRD1, TYK2, TYROBP, UBASH3A, UBB, UBE2M, UBE2Z, UBL4A, UBQLN4,
UCK2, UCP2, UHRF1, UNC13D, UNC5A, USP18, USP35, USP5, VAC14, VASH1, VASP, VAV1, VCF2, VCP, VDR, VEGFB, VOPP1, VPS37C, VPS72, VPS9D1, WAS, WDFY4, WDR1, WDR18, WDR90,
WHR1, WNT10A, WWC3, WWP2, YBX1, YRDC, YWHAH, ZBED2, ZBTB17, ZBTB18, ZBTB22, ZBTB4, ZBTB7A, ZBTB7B, ZC3H12D, ZC3H4, ZDHHC16, ZDHHC18, ZFP92, ZFTA, ZFYVE16, ZGPAT, ZMIZ1, ZMYM3, ZNF143,
ZNF219, ZNF366, ZNF407, ZNF444, ZNF469, ZNF513, ZNF629, ZNF687, ZNF697, ZNF710, ZNF787, ZNRF1, ZSWIM4, ZYX

Set: GSE150049 2 V 0 DEXAMETHASONE HUMAN
Study: GSE150049
